Gene set: GSE165647_6_v_1_cry2_mouse
Species: Mus musculus (genes given as human orthologs)
Database: Harmonizome dataset RummaGEO Gene Perturbation Signatures
Description: sample cry2 low density âx80x93 biological replicate mefs /variation stable overexpression c myc wt 150 cells/well mouse embryonic fibroblasts vs sample cry2 d325h low density âx80x93 biological replicate mefs /variation stable overexpression c myc 150 cells/well mouse embryonic fibroblasts (RummaGEO, )
Study: GSE165647
Link: https://rummageo.com/term-search?q=GSE165647
Set type: gene perturbation
Association: gene-gene perturbation associations by differential expression of genes across RNA-seq samples from NCBI GEO
Measurement: gene expression by RNA-seq

Increased expression (38):
ADTRP ANGPTL1 CD83 CDRT4 CHRDL2 CIDEA CLINT1 CPA1 DRD1 EDAR EMILIN3 EYA1 FIGN G6PC2 GGT6 HMCN1 KIAA0319 KLHL25 KRT5 LINC02610 LPP MEST MYH10 PAG1 PAPSS2
PGAP1 PIWIL1 SCG5 SCN2A SLC7A10 SOX8 TM6SF1 TNNT3 UCMA UGT8 ZBTB16 ZBTB5 ZNF507

Decreased expression (18):
- LHFPL1 (LHFPL tetraspan subfamily member 1)
- SNTG1 (syntrophin gamma 1)
- LACTB2 (lactamase beta 2)
- ATF6B (activating transcription factor 6 beta)
- KCNQ2 (potassium voltage-gated channel subfamily Q member 2)
- MAP3K6 (mitogen-activated protein kinase kinase kinase 6)
- BAIAP2 (BAR/IMD domain containing adaptor protein 2)
- TNFRSF13B (TNF receptor superfamily member 13B)
- PPP2R2C (protein phosphatase 2 regulatory subunit Bgamma)
- LRG1 (leucine rich alpha-2-glycoprotein 1)
- HDAC10 (histone deacetylase 10)
- C12orf60 (chromosome 12 open reading frame 60)
- LINC02560 (long independently transcribed non-coding RNA 2560)
- PPARD (peroxisome proliferator activated receptor delta)
- SLC9A8 (solute carrier family 9 member A8)
- MUC5AC (mucin 5AC, oligomeric mucus/gel-forming)
- TDO2 (tryptophan 2,3-dioxygenase)
- UBE2Q1 (ubiquitin conjugating enzyme E2 Q1)
